Organism: Homo sapiens
Source: Harmonizome dataset LINCS L1000 CMAP Signatures of Differentially Expressed Genes for Small Molecules
Set type: small molecule perturbation
Association: gene-small molecule associations by differential expression of gene following small molecule perturbation
Measurement: gene expression by L1000 assay

Increased expression (53):
1060P11.3, ABAT, AKR1C1, ASS1, ATP2B1, BHLHE41, BNIP3L, C3, CD47, CD8A, CFI, COL18A1, COL4A5, CST1, EGR1, H2AC6, HLA-DQA1, HMGCS2, HP, IFITM1, IFITM2, IGFBP2, IGFBP6, IL32, KIF5C,
KRT14, LAMC2, LEPROT, LOC100505650, LYRM1, MME, NMRK1, OXTR, PDCD4, PIK3R1, PLCB1, PRKCI, PRKCQ, PSPH, RBP1, RBP4, RCN1, RPL31, SAT1, SCGB1D2, SCGB2A1, SERPINA1, SIRT3, SLC38A1, SOX17,
STC2, TNFSF10, XIST

Decreased expression (108):
- CDC6 (cell division cycle 6)
- KIF15 (kinesin family member 15)
- NCAPG (non-SMC condensin I complex subunit G)
- RRM1 (ribonucleotide reductase catalytic subunit M1)
- FANCI (FA complementation group I)
- DTL (denticleless E3 ubiquitin protein ligase adapter)
- MGLL (monoglyceride lipase)
- LIG1 (DNA ligase 1)
- GINS1 (GINS complex subunit 1)
- DONSON (DNA replication fork stabilization factor DONSON)
- NDC80 (NDC80 kinetochore complex component)
- LMNB1 (lamin B1)
- RAD51 (RAD51 recombinase)
- RPS4Y1 (ribosomal protein S4 Y-linked 1)
- CENPU (centromere protein U)
- MCM4 (minichromosome maintenance complex component 4)
- KIF11 (kinesin family member 11)
- KIF4A (kinesin family member 4A)
- EIF1AY (eukaryotic translation initiation factor 1A Y-linked)
- TOP2A (DNA topoisomerase II alpha)
- BRCA1 (BRCA1 DNA repair associated)
- NEMP1 (nuclear envelope integral membrane protein 1)
- AURKB (aurora kinase B)
- FABP5 (fatty acid binding protein 5)
- NR2F2 (nuclear receptor subfamily 2 group F member 2)
- UBE2C (ubiquitin conjugating enzyme E2 C)
- NTS (neurotensin)
- NCAPH (non-SMC condensin I complex subunit H)
- CENPE (centromere protein E)
- HJURP (Holliday junction recognition protein)
- PRC1 (protein regulator of cytokinesis 1)
- TMPO (thymopoietin)
- CDCA3 (cell division cycle associated 3)
- NETO2 (neuropilin and tolloid like 2)
- APOBEC3B (apolipoprotein B mRNA editing enzyme catalytic subunit 3B)
- NUSAP1 (nucleolar and spindle associated protein 1)
- NID1 (nidogen 1)
- TACC3 (transforming acidic coiled-coil containing protein 3)
- AURKA (aurora kinase A)
- MYBL2 (MYB proto-oncogene like 2)
- SHCBP1 (SHC binding and spindle associated 1)
- SMC4 (structural maintenance of chromosomes 4)
- FEN1 (flap structure-specific endonuclease 1)
- EEF1A2 (eukaryotic translation elongation factor 1 alpha 2)
- PRIM1 (DNA primase subunit 1)
- FBXO5 (F-box protein 5)
- DDX3Y (DEAD-box helicase 3 Y-linked)
- DHFR (dihydrofolate reductase)
- HEY1 (hes related family bHLH transcription factor with YRPW motif 1)
- CDC45 (cell division cycle 45)
- POLE2 (DNA polymerase epsilon 2, accessory subunit)
- TIMELESS (timeless circadian regulator)
- TMSB15A (thymosin beta 15A)
- ZWINT (ZW10 interacting kinetochore protein)
- KIF23 (kinesin family member 23)
- MAD2L1 (mitotic arrest deficient 2 like 1)
- OIP5 (Opa interacting protein 5)
- GINS2 (GINS complex subunit 2)
- ACAT2 (acetyl-CoA acetyltransferase 2)
- PBK (PDZ binding kinase)
- MELK (maternal embryonic leucine zipper kinase)
- MCM2 (minichromosome maintenance complex component 2)
- YKT6 (YKT6 vesicular SNARE protein)
- CDK2 (cyclin dependent kinase 2)
- MKI67 (marker of proliferation Ki-67)
- ESPL1 (extra spindle pole bodies like 1, separase)
- CCNA2 (cyclin A2)
- IRS2 (insulin receptor substrate 2)
- FOXM1 (forkhead box M1)
- RCC1 (regulator of chromosome condensation 1)
- BIRC5 (baculoviral IAP repeat containing 5)
- DLGAP5 (DLG associated protein 5)
- POLA2 (DNA polymerase alpha 2, accessory subunit)
- CDC25A (cell division cycle 25A)
- HES1 (hes family bHLH transcription factor 1)
- MCM5 (minichromosome maintenance complex component 5)
- ASF1B (anti-silencing function 1B histone chaperone)
- KIF18B (kinesin family member 18B)
- NEK2 (NIMA related kinase 2)
- RAD51AP1 (RAD51 associated protein 1)
- RRM2 (ribonucleotide reductase regulatory subunit M2)
- S100P (S100 calcium binding protein P)
- PTP4A1 (protein tyrosine phosphatase 4A1)
- CDKN2C (cyclin dependent kinase inhibitor 2C)
- TCN1 (transcobalamin 1)
- KLF4 (KLF transcription factor 4)
- RACGAP1 (Rac GTPase activating protein 1)
- H2AX (H2A.X variant histone)
- ATAD2 (ATPase family AAA domain containing 2)
- PCLAF (PCNA clamp associated factor)
- CDK1 (cyclin dependent kinase 1)
- TRIP13 (thyroid hormone receptor interactor 13)
- CXCL14 (C-X-C motif chemokine ligand 14)
- MCM3 (minichromosome maintenance complex component 3)
- TPX2 (TPX2 microtubule nucleation factor)
- CENPA (centromere protein A)
- MDFIC (MyoD family inhibitor domain containing)
- HMGB2 (high mobility group box 2)
- STMN1 (stathmin 1)
- DCK (deoxycytidine kinase)
- EZH2 (enhancer of zeste 2 polycomb repressive complex 2 subunit)
- TYMS (thymidylate synthetase)
- KDM5D (lysine demethylase 5D)
- PLK1 (polo like kinase 1)
- KIF20A (kinesin family member 20A)
- RFC5 (replication factor C subunit 5)
- CDCA4 (cell division cycle associated 4)
- CENPF (centromere protein F)

Set: BRD-K51313569_palbociclib_HS578T_24_h_0.04_um
